# AA-85-LB25_1uM

Organism: Homo sapiens
Source: Harmonizome dataset NIBR DRUG-seq U2OS MoA Box Gene Expression Profiles
Set type: drug perturbation
Association: gene-drug perturbation associations by differential expression of gene following drug perturbation
Measurement: gene expression by RNA-seq

Dose=1uM, Floxuridine, Pyrimidine Antagonists targeting TYMS (Novartis, 5790)

Increased expression (189):
S100A2, CDPF1, TIMP1, FDXR, IER3, KRT17, MZT2B, CCND3, MZT2A, PHLDA2, GSTP1, RPS15, GDF15, FTL, CRYAB, LAGE3, RPL28, RPL38, MICALL1, RPL37A, BLVRB, RPLP2, S100A6, PRDX5, PHLDA3,
CKB, RACK1, FAM50A, SDC1, ROMO1, ASL, EIF4EBP1, FAU, ATOX1, NDUFA9, NDUFAF8, ESM1, NDUFA13, BCL7C, RBM38, BAX, DGCR6L, SEC61A1, GSDMD, TMEM109, TP53I3, FAAP20, KRTAP2-3, NDUFC2, NUDT8,
IL34, SHISA5, NDUFS7, CIB1, TUBG1, PDLIM4, KISS1, UBTD1, MPG, PHPT1, SMAGP, MTLN, ATP6V0B, HMGA1, MLF2, PMM1, SMIM29, NECTIN4, COX6B1, HMOX2, ISG15, CCL3, GPR3, LINC02762, RPS27,
PSMC3, CSRP1, MT1E, NPDC1, TMEM54, NINJ1, RPS19, SLC22A17, IFI27L2, DLGAP4, GALE, NPPC, METRN, IFITM3, SERINC2, RPLP1, EXOSC4, SEMA7A, ERGIC3, SLC48A1, CENPX, SYTL3, LCE1E, CCDC85B, ECI1,
CLMB, FAHD2A, RAB15, FXYD5, PLK3, MRPL40, INSL4, KRT34, REXO2, NAA10, LY6E, RPS5, MFGE8, COMMD4, CISD3, IL18, MT2A, RPL39, SERTAD1, RPL18A, NDUFV3, SCAF1, SYTL1, HRAS, SNX8,
CYBC1, SPHK1, UROD, SYNGR1, RPL35A, TNNC2, SERPINE1, NDUFV1, LRP3, DOK7, SPRR2B, YDJC, FLYWCH1, SPNS1, CST3, TSTD1, DNPH1, RNASEK, GPX1, METTL26, PCED1A, RPS27L, CHPF, ACAP1, AURKAIP1,
AGPAT2, C19orf33, YIF1A, EDF1, PCBP4, DNLZ, LOXHD1, SLC52A1, STARD10, PLXNB2, EIF6, RPL41, LY6G6C, KRT18, NANS, TMEM147, PSMD3, ZDHHC12, EMP3, P4HB, RPL37, SIRT2, OBSL1, SSR4, MAD2L2,
TRIM47, UQCRC1, RPL18, MAPKAPK3, NDUFA11, SCYL1, NDUFB7, REEP2, GPAA1, PDE6G, C19orf25, MRPL41, RFNG, LMF2

Decreased expression (195):
DHRS2, NFKBIA, CDC20, RXYLT1, RPS14, MYL6, LRRC37B, RBPJ, RPL11, TPM1, TARDBP, GFM2, TOR1B, TMSB4X, CDKN3, SPG21, IFNGR1, MCM3, ZNF740, USP21, CDCA8, SF3B6, PTMA, LDHB, XPO1,
CLPTM1L, SAV1, HNRNPA2B1, HNRNPD, CCDC167, DCAF7, HSPA1A, CMTM3, UBAP2, EWSR1, VIM, EEF1A1, ANP32B, FRMD5, PIF1, NPM1, RBFOX2, AURKA, YBX1, PPDPF, WTAP, BMP4, HNRNPR, HNRNPAB, CHD4,
HMGB2, ERGIC2, SRSF3, RNF11, KPNB1, CITED2, PDIA6, PRAME, RPL4, MAGEA12, DAG1, GADD45B, GOLGA4, FLOT1, NAP1L1, PGK1, RBM3, SAPCD2, ACTG1, RPL5, ZSCAN29, BIRC5, KRT10, KTN1, SRSF2,
RPL23, TPX2, KRT81, RAN, HNRNPDL, SEPTIN2, INTS4, CDKN1C, CALM2, SLBP, MAGED1, KNSTRN, ELAVL1, STMN1, CBX1, DAND5, DNAJC5, SUN2, NOL9, SGPL1, KLF6, TROAP, YWHAZ, PIMREG, HNRNPU,
HSD17B4, ALDH9A1, MORF4L2, ZCRB1, KIF5B, FSTL1, SRSF1, SERTAD4, PSRC1, BRF2, CDCA3, CNOT1, CENPF, HNRNPM, TPT1, EIF4G2, DHX9, HNRNPA1, DUT, AHNAK, ITGB1BP1, PLK1, RPL27A, GLS2, RNPS1,
RPS4X, ERBIN, ERH, GNB1, TRA2B, KRT80, MAP1B, MRFAP1, CERS6, HNRNPF, VAPA, PPP1CC, ARHGAP11A, SFPQ, LRRN1, CBX3, ILF2, CKS2, PKM, ZNF207, KIFC1, TACC3, ST13, NUBPL, NCAPD2,
THOC6, STYXL1, ZC3H11A, ACTN1, MAGEA1, ITGAE, HNRNPA0, PCIF1, ID1, HBP1, TMED10, CAV1, CDC42BPA, EIF3B, JADE1, PPP1R26, PEF1, SNAPC1, DNAJC11, DNAAF5, SKA2, ARL6IP1, GNAS, CKAP5, CYTH3,
POTEF, PCBP1, MCM6, ANXA5, NEK2, HNRNPK, STIP1, SUMO2, MICU1, NUP62, USP39, RBMS1, ANP32A, AURKB, JPT1, ZFHX4, WDFY1, MSMO1, GID8, TMX2

Link: https://pubchem.ncbi.nlm.nih.gov/compound/5790
